CMTM4
Homo sapiens, CM4AI KOLF21J CRISPRi Gene Perturbation Atlas, Harmonizome

Up-regulated genes (247):
CUL4B, PDZD9, PCDHB6, TM4SF20, MSI2, RCHY1, ASB4, PI4K2B, SLC30A2, CHD6, HEY1, SPOCK2, NUF2, MLC1, SEMA3G, CLEC5A, TM4SF1, PLEKHG5, TIGD3, RP1L1, GJA3, GABRE, HDAC4, MIDEAS, RAB36,
RGS21, RAG2, TP53AIP1, UTS2R, SERTM2, SLITRK3, CYP1A1, KCNE4, C1orf167, SCNN1G, PROP1, GPR78, RBPJL, SLC26A9, AKAP8, ENO2, VPS33A, WNT8A, LGALS2, DYNAP, TSNAXIP1, TMEM270, TRIM29, INPPL1, DEFB107B,
PMCH, SPDYC, IL40, PROM1, ABCD2, SPRR2F, PCDHA3, FSCN2, ARHGEF25, RBP4, MYADML2, TGM2, C8orf33, ACTL10, LOC124909439, SCO1, CSNK2A2IP, ALDH1A1, GPRASP3, LMOD3, MAJIN, FAM187B, OR5P2, PSG3, HMX3,
GJB4, CRYGN, MINAR2, GLRA1, CMKLR2, DSTYK, RNASEL, ALG10B, SLC46A3, RSAD2, FAM177B, GOLGA8H, THPO, LDB1, IRGM, RALGPS1, SPMIP2, RSPH4A, CCR6, C8orf48, ASXL1, ADRA2A, PRR18, MRM3, CAV3,
NOTCH2NLB, PYDC5, ANGPTL6, GATA6, HRCT1, PIGZ, CCR8, OSTN, P2RX1, ANKRD61, OR2AG1, IKZF3, VGLL4, ADGRG3, TIMD4, CD101, MSMP, FLI1, ZNF227, FUT6, HHIPL1, IL19, IRF9, FUCA1, TAFA3,
PSG1, TCHH, C10orf67, CLIC3, ARPC4, PARD6B, TLDC2, QTRT1, GCKR, PADI1, LRRC10B, SRPK2, ZDHHC8, SKOR1, ASB9, MARCOL, APOBEC4, FNDC8, NSMCE2, IL10RA, SLC39A4, CST5, C1orf87, C3orf22, MEIS2,
GADL1, PPP1R14D, NANP, PRKD3, TMEM139, SRSF7, HNF4A, OPN1SW, ITGA11, FAXC, TAX1BP1, MREG, CXCL2, OPALIN, MMGT1, CCER2, CTRC, MIA, IL23R, ZEB2, SSTR5, H2BC3, HLF, CLEC14A, ITPKA,
CYP4B1, MDH1B, ASB12, TRPC1, KLHL33, RAX, PAGE4, GLYAT, TAC1, FAM151A, SLC5A5, BEST4, IL7, PABIR2, P2RY13, ESPL1, PNMA5, KLF4, ZBTB10, SPATA31H1, EXOSC10, CCDC27, UBXN10, LMBR1L, IFITM10,
UGT1A7, R3HDML, GP1BB, CARHSP1, FAM228A, ARL6IP6, CD69, HTR1B, KIF4B, TAF9B, SPPL3, P2RY2, TMEM238L, DNAI7, HSPB2, MAP6, LOC124900192, GJB3, OIT3, ZIM2, COA1, TRIM74, CCDC102A, NR1I3, GREM1,
NECTIN4, ZNF286A, SERPINC1, ALDH1L2, PPY, NGB, GSDMC, LY96, PEAK3, ZNF747, KRT222, CER1, PLEKHN1, TMOD4, CRYGB, TPH1, USH1G, THRAP3, OR2A12, BTNL9, GPR62, PTP4A1
